Rifampin-125 uM in DMSO-Rat-Primary rat hepatocytes-0.67d
Rattus norvegicus, Enrichr library DrugMatrix

Set type: genes differentially expressed in rat or human cells and tissues after a compound
Resource: https://ntp.niehs.nih.gov/drugmatrix/

Up-regulated or higher (359):
Dync1i2, Eif4e2, Orm1, Eif5, Gdi2, Cyp51, Ero1a, Apoc1, Zfp598, Rab5if, Xpo1, Gpbp1, Eif4ebp1, Dnaja2, Manf, Med1, Rps7-ps20, Lrrc42, Vps11, Tm9sf2, Hprt1, Ca3, Nop53, Pdk1, Stip1,
Polr3a, RGD1561181, Nlgn2, Erlin1, Mthfd2, Cyp1a1, Nqo1, Kmt5c, Cyp3a18, Cdv3l1, Dennd5a, Chmp5, Dnajb9, Ugdh, Cdkn1a, Ndrg1, Tbce, Plk2, Gclc, Snx2, Gfer, Ubqln1, Bms1, Elovl1, Prkd2,
Fam162a, Hmga2, Prkci, Clk2, Rbp1, Yars1, Dnajc3, Acta2, Sult1a1, Vps72, Mfn2, Pdlim5, A2m, Gc, Trpc4ap, Lypla2, Gars1, Fam216a, Rpl10a, Tagln, Rab6a, Arf4, Ube2j2, Tfam, Gpm6a,
Slc48a1, Kpna3, Anxa5, Col4a1, Hspa8, C13h1orf115, Spcs3, Atp6v1c1, Bzw1, Skic8, Fads1, Uqcrc2, Ppm1a, Mmp2, Pdia4, Sft2d1, Hspe1, Klf6, Acsl1, Esd, Mst1, Cidea, Mtus1, Arih1, Txnl4b,
Cog2, Arl8b, Slc25a10, Scp2, Slc2a1, Ctsl, Actl6a, Dgat2, Cog3, C1s, Cxcl1, Lars1, Gnptg, Bin1, Nptn, Tmem175, Cdh1, Dpyd, Tmed10, Ak3, Sypl1, Ahcy, Dot1l, Rufy1, Stap2,
Ethe1, Stk38, Camk2g, Hmgn1, Purb, Ccl2, Gclm, Adora3, Plbd2, Kcna2, Pdia3, Fahd2a, Rpl39, Myh9, Zfp688, Ddx50, Slc27a2, Shmt2, Abcc2, Timm8a1, Acads, Sult1e1, Wbp1l, Serpina3n, Msmo1,
Pccb, Rab21, Acadm, Vegfa, Atp6v0b, P4hb, Rps19, Fkbp11, Ddx39a, Tpp1, Pttg1ip, Rab11a, Atp5mc3, Sod2, Cp, Gstp1, Acta1, Ybx3, Mrpl28, Myadm, Rabl6, Xylb, Rpl12, Nr0b2, Nubp1,
Esam, Creg1, Lamp2, Slc17a5, Pqbp1, Adm, Echs1, Mrpl41, Hspa5, Map2k1, Popdc2, Mgat4b, Psmc1, Appbp2, Dmac2, Cyp26b1, Cyp3a23-3a1, Egln1, Cd276, Rps11, Cnppd1, Tmem222, Psmb7, Rps6, Cdk11bl1,
Fth1, Trpm7, Nme1, Hikeshi, Oser1, Herc4, Mgat3, Clta, Npc2, Canx, Itprid2, Casp4, Tpt1, Egln3, Rrp7a, Pelo, Paics, Hsd17b6, Pdcd6, Pfdn2, U2surp-ps1, Rps20, Eef2, Slc35f5, Rpsa,
Itgb1, Pdlim1, Tuba1b, Ang, Prdx1, Tmed2, Osgin1, Nptxr, Gsta2, Man2c1, Ccng1, Sars1, Stbd1, Prps1, Ssr2, Pnp, Ubl3, Pdia5, C1h11orf98, Depp1, C9, Fabp1, Tubb5, Fam120a, UGT1A6,
Hspb8, Cyp2e1, Bmp1, Mapk6, Glmp, Cdh17, Ttn, Tceal9, Rbm10, Acsl4, Baz1b, Cdc50a, Plin3, Tln2, Bag3, Ccni, Psmb4, Itm2c, Hdhd5, Csgalnact2, Tacr1, Mast4, Afg3l2, Furin, Gripap1,
Serpina3c, Psmd2, Abhd17c, Pkp2, Atp6v1a, Grpel1, Cycs, Pecr, Slc3a2, Enpp3, Gstm1, Clu, Banf1, Serpina10, Nup155, Ephx2, Apoe, Rnf130, Copa, Fez2, Iars1, Rps8, Bex3, Acy1, Nedd4,
Inhbe, Eif3a, RGD1565157, Tbca, Ajuba, Adipor2, LOC100910973, Spp2, Apoa1, Bri3, Rpl23, Dars1, Pole4, Akr1b15, Comt, P4ha2, Lrrfip1, Asns, Comtd1, Gtf2b, Npm1, Cyp2c11, Pmvk, Ypel3, G0s2,
Apoa2, Atp5mc1, Azgp1, Dclre1a, Cyp2c6, Gbe1, Glod5, Pacc1, Reep6, LOC103690178, Gtpbp2, Lmbrd1, Creld2, Ccdc43, Psmd5, Plat, Grk2, Naxd, Gadd45a, Usp5, Pdrg1, Zfp36l1, Ipo7, Hmox1, Pgap6,
S100a10, Pigu, Dusp3, Nupr1, Uap1l1, Cr1l, Snx3, Slc40a1, Prph

Down-regulated or lower (241):
Hnrnpa1, Adam15, Rack1, Tnfrsf12a, Dnase2b, Ugt2b15, Cks2, Larp7, Hp, Polr2f, Mrps12, Arhgef7, C5h1orf174, Bsg, Mgst1, Stmp1, Pgrmc1, Armc10, Taldo1, Rer1, Acadvl, Echdc1, Kdelr1, Aplf, Pgam1,
Shfl, Aldh3a2, Churc1, Lamp1, Lbp, Acadl, Tmem128, Rps15, Rarres2, Flna, Smpd1, Rpl21, LOC684894, Psmd4, Tmem205, Sdhb, Urah, Puf60, Atp6ap2, Hsbp1, Ebpl, Tars1, Mrpl43, RGD1564906, Pdcd6ip,
Psma5, Khk, Psmb3, Lage3, Psme1, Rcn1, Nit1, Hrg, Mterf4, Fnbp4, Tulp3, Msrb1, Hadh, Cdc42, S100a16, Vdac3, Wdr13, Snx5, Cox7b, C2, Cops9, Pgm2l1, Pigr, Tmem43, Mtarc2,
Rps17, Nfe2l2, Ak2, Slc2a9, Cideb, Alb, Tsku, Ndufb5, Fam111a, Stx4, Ube2g2, Cox19, Sub1, Ndufa5, Mrfap1, Camk2n1, Ldhal1, Cd2ap, Perp, Snrpd1, Psmc2, Slc25a3, Rexo2, Pgk1, Itih3,
Dus1l, Ddx6, Tnip1, Ppa1, Mal2, Atp5pb, Wsb2, Rnase4, Alad, Dst, Atp5f1a, Trap1, Grhpr, Gusb, Mpc1, Manbal, Glul, Gnb1, Oas1k, Pfdn1, Dalrd3, Itpa, Apoo, Adss2, Txn1,
Cnp, Clcc1, Tmem176a, Havcr1, Il15, Slc31a2, Ptgr1, Vtn, Mvk, Srsf11, Ldha, Mat2b, Atp5mc2, Lgals3, Mrpl42, Psmb2, Mrpl17, Crym, Tmem50a, Ttc19, Irf7, Cstb, Lcn2, Rps10, Fam107b,
Gstt3, Mrps7, Wdr1, Prdx2, Kmt2b, Parp2, Apcs, Ip6k1, Usp18, Dync1li2, HSD3B, Mrps16, ARD1, Mrps5, Selenow, Ephx1, Polr1h, Ndufs7, Acaa2, Rnf19a, Ddi2, Ei24, Dhrs1, Atp5po, Ostf1,
Eci3, Cd63, Polr2g, Gldc, Bach1, Clp1, Zfx, Pah, Copz1, Nedd8, Tmod3, Swi5, Sft2d2, Isy1, Btf3, Calm2, Ppie, Nup37, Cope, Kdelr2, Snrpel1, Tagln2, Rnls, Urod, Uqcc2,
Ndufb11, Arl6ip5, Yrdc, Ndufb8, Ergic1, Nsdhl, Eif3g, Cyp2c22, Lgals3bp, Arhgef18, Retsat, Mrpl15, Degs1, Glyatl2, Slc22a18, Lurap1l, Agrn, Tprg1l, Proc, Kcnj8, Mgmt, Ncln, Clpp, Babam1, Tmed9,
Snw1, Kmt5a, Cops6, Nme2, Tpd52l2, Rpl6, C18h18orf32, Zwint, Akr7a3, Selenbp1, Jtb, Tm4sf4, Immt, Mdh2, Tubb4b, Guk1
